# LJP006 A549 24H-XMD11-85H-10

Organism: Homo sapiens
Source: Enrichr library LINCS L1000 Chem Pert
Set type: genes differentially expressed after treatment with a drug or compound
Resource: https://clue.io/

Up-regulated or higher (46):
ACAT2, ACKR3, AK4, ALDOB, ALDOC, BEX4, CA2, CCNB2, CCND2, CD9, CEP57, CYP51A1, DEPP1, DHCR24, DHCR7, DNM1L, EBP, ELOVL6, ERG28, FADS1, FADS2, FASN, FDFT1, FDPS, FOS,
FST, FTH1, HMGCR, HMGCS1, IDI1, INSIG1, LDLR, LSS, MSMO1, NPC2, NSDHL, P4HA1, PLIN2, SC5D, SCD, SERPINE2, SLC2A6, SLC6A8, SQLE, ST7, TCF7L2

Down-regulated or lower (61):
ABCA1, ACTA2, AGR2, ALDH3A1, ANXA1, C1S, CCN1, CCN2, CD24, CDH2, CEACAM5, CEACAM6, CLEC2B, CLU, COL18A1, COL1A1, COL1A2, COL3A1, COL4A1, COL4A2, COL5A2, CPD, CXCL14, CXCL8, EIF5A,
EPB41L3, FLRT3, GFPT2, GUSBP3, HNMT, IGFBP4, IL1R2, KCNJ15, LAMB1, LYZ, MCL1, NEFL, OLFML2A, PALLD, PDE4D, PLPP1, RBPMS, RCAN1, RGS2, S100P, SELENBP1, SELENOP, SERPINE1, SLC16A4, SNAP25,
SORBS1, SPARC, SRGN, TFPI2, TM4SF1, TNFAIP6, TNFRSF21, TNFSF10, TRIM22, TSPAN4, TXNDC9
